Organism: Homo sapiens
Source: Enrichr library LINCS L1000 Chem Pert
Set type: genes differentially expressed after treatment with a drug or compound
Resource: https://clue.io/

Up-regulated or higher (196):
AAMDC, AASS, ABCA5, ABR, AK2, AKAP8L, AKR1B1, ALDH3A1, ALDH3A2, ALDH7A1, ALG8, AQP1, ARHGAP19, ARHGAP28, ARHGAP33, ARHGAP35, ARHGEF3, ARID5B, ARMC1, ARPC2, ATP5F1D, ATXN2L, AURKA, BAP1, BCLAF1,
BIN1, BRD3OS, BTF3P11, C11orf71, C5, CACNG4, CACNG5, CALM3, CAPN10, CASP4, CCDC30, CCDC59, CCL25, CCND1, CCND2, CCR9, CD44, CEACAM1, CEP104, CHD8, CHMP4A, CLCNKB, CLDN7, CLIP1, CLN8,
CMAS, CNMD, COPS8, CYLD, CYP51A1, DCAF11, DCAF6, DDX28, DDX31, DICER1, DNAH6, DR1, DTNA, DVL1, EDA, EI24, ELF5, EN1, EPHA3, ESR1, EZH2, FBXL12, FKBP4, FNBP1, FOXC2,
FOXM1, FZD1, GAPDH, GLP2R, GMFB, GPR107, GPR22, GSAP, GUF1, GZMA, H4C4, HACL2, HADH, HAVCR1, HEMK1, HIGD1B, HIGD2A, HLF, HNF4G, HNRNPAB, HOMER2, HSP90B1, HSPH1, HUNK, HUS1,
HYMAI, IGHM, IGHMBP2, IL13RA1, IL16, ITGA7, ITGB3, ITGBL1, ITM2B, ITPR1, JAKMIP2, JPT2, KBTBD2, KCND3, KCNJ12, KIF18B, KLHL26, KLHL35, LAMA2, LAMB4, LAP3, LPGAT1, LSM14A, MARS1, MELK,
MNAT1, MTERF3, MYCBP, NABP1, NEU2, NOSIP, NOTCH1, NOX4, NPAS2, NPAT, NPHP1, NPHP4, NPM1, NPTN, NR0B1, NR0B2, NR3C1, NR4A2, NREP, NUDT21, OAT, OCEL1, OGFRL1, OR7A5, PAGR1,
PAK2, PATJ, PAX4, PCNA, PGGT1B, PHKB, PIH1D1, PIP, PIP4K2A, PLCE1, PNP, PPCDC, PPFIBP2, PPIA, PRCP, PSMA2, PTMA, REEP5, REG1CP, RGS10, RGS9, RNF19B, RNGTT, SEC23A, SMNDC1,
ST8SIA3, TALDO1, TANC2, TBC1D1, TCERG1, TCP10L, TCP10L3, TFCP2, TG, TIMP3, TM4SF1, TMEM177, UBE2C, UBQLN2, UCP3, UTP14A, WASHC3, YTHDF2, ZNF148, ZNF586, ZNF768

Down-regulated or lower (171):
ABCD1, ACAT1, ACKR4, ACOT7, ACTR5, ADAMTS2, ADCY2, ADCY3, ADD3, ADGRB3, ADO, AGGF1, AKR1C1, ALDH6A1, ALG5, AMBN, AMOT, ANK1, AP3S2, APOF, APPBP2, AQP8, AREG, ARF1, ARHGAP25,
ARHGAP33, ASAP3, ASF1B, ASGR2, ATAT1, ATF6, ATP5MJ, ATP5PB, ATP6V1D, ATXN1, ATXN7L1, BDH1, BHLHE40, BIRC2, BLCAP, BNIP3L, C2, CABP1, CACNA1C, CACNA1I, CACNA1S, CACNB1, CALM1, CALM3, CAMK2B,
CAPN1, CASP3, CCDC28A, CCDC28B, CCL13, CCN2, CCR3, CCT3, CD55, CENPM, CHL1, CHST3, CLIC4, CLPP, CLXN, CMPK1, COG7, COIL, COL10A1, COL18A1, COL1A1, COL4A6, COMP, COPB2, COX11,
CPNE1, CPNE3, CPS1, CPSF1, CPSF7, CREBBP, CRNN, CRY2, CRYAB, CS, CSPG4, CTDSPL, CTSH, CUL4B, CYB5R4, CYBB, CYP19A1, CYP1A1, CYP1A2, CYP3A43, DAAM2, DBT, DCAF13, DEGS1, DEPDC5,
DIAPH1, DLK2, DNAH3, DNAJC12, DOT1L, EBP, EGFR, ELK1, ESRRA, ETAA1, ETV5, EVA1B, EXOC6B, FAM184A, FCER2, FERMT2, FEV, FGFR3, FH, FXR1, G3BP2, GAB2, GATA3, GCAT, GGTLC2,
GINS1, GPER1, GREM1, GTPBP4, GYG2, H2BC8, HADHB, HBB, HES1, ICAM1, IDH2, KIF14, KPLCE, KRAS, LINC00574, LSS, MSH6, NFIL3, NGRN, NMRK1, NPEPL1, NPRL2, NTRK2, OXCT1, PCM1,
PGM1, PLXND1, PPARD, PPAT, PPID, PTK2, PUF60, RADX, RALB, RMC1, RPA1, RPN1, SCP2, SLC39A4, SMARCA4, STAMBP, STAT5B, TIMELESS, TNFRSF4, TRIM2, XPNPEP3

Gene list: CPC005 A375 24H-cercosporin-10.0
